6hr labetalol
Rattus norvegicus, Enrichr library TG GATES 2020

Set type: genes differentially expressed in rat or human cells and tissues after a compound
Resource: https://toxico.nibiohn.go.jp/english/

Genes (75):
- AK3L2-PS
- Anxa3 (annexin A3)
- Aqp8 (aquaporin 8)
- Atl3 (atlastin GTPase 3)
- Bcl3 (BCL3, transcription coactivator)
- Bex3 (brain expressed X-linked 3)
- Caprin1 (cell cycle associated protein 1)
- Carhsp1 (calcium regulated heat stable protein 1)
- Chn2 (chimerin 2)
- Cited2 (Cbp/p300 interacting transactivator with ED-rich tail 2)
- Clec14a (C-type lectin domain containing 14A)
- Cxcl12 (C-X-C motif chemokine ligand 12)
- Cxcl13 (C-X-C motif chemokine ligand 13)
- Cyp2d4 (cytochrome P450, family 2, subfamily d, polypeptide 4)
- Cyp3a23-3a1 (cytochrome P450, family 3, subfamily a, polypeptide 23-polypeptide 1)
- Dock11 (dedicator of cytokinesis 11)
- Dtwd2 (DTW motif tRNA-uridine aminocarboxypropyltransferase 2)
- Emc9 (ER membrane protein complex subunit 9)
- Ephx2 (epoxide hydrolase 2)
- Evc (EvC ciliary complex subunit 1)
- Fchsd1 (FCH and double SH3 domains 1)
- Fdft1 (farnesyl diphosphate farnesyl transferase 1)
- Fgf13 (fibroblast growth factor 13)
- Gramd4 (GRAM domain containing 4)
- Gucy1b2 (guanylate cyclase 1 soluble subunit beta 2)
- Hmgcs1 (3-hydroxy-3-methylglutaryl-CoA synthase 1)
- Idh2 (isocitrate dehydrogenase (NADP(+)) 2)
- Igfbp3 (insulin-like growth factor binding protein 3)
- Irx1 (iroquois homeobox 1)
- Kif21a (kinesin family member 21A)
- Lima1 (LIM domain and actin binding 1)
- LOC102554026 (uncharacterized LOC102554026)
- LOC501038
- Man1a2 (mannosidase, alpha, class 1A, member 2)
- Me1 (malic enzyme 1)
- METTL7A1
- Mfsd11 (major facilitator superfamily domain containing 11)
- Micu2 (mitochondrial calcium uptake 2)
- Mmd2 (monocyte to macrophage differentiation-associated 2)
- Mtmr4 (myotubularin related protein 4)
- Mvd (mevalonate diphosphate decarboxylase)
- Nt5dc1 (5'-nucleotidase domain containing 1)
- Oas1a (2'-5' oligoadenylate synthetase 1A)
- Ogfod3 (2-oxoglutarate and iron-dependent oxygenase domain containing 3)
- Pcsk9 (proprotein convertase subtilisin/kexin type 9)
- Phgdh (phosphoglycerate dehydrogenase)
- Pklr (pyruvate kinase L/R)
- Plekhf1 (pleckstrin homology and FYVE domain containing 1)
- Pold4 (DNA polymerase delta 4, accessory subunit)
- Ppp1r14a (protein phosphatase 1, regulatory (inhibitor) subunit 14A)
- Prr5 (proline rich 5)
- Rasd2 (RASD family, member 2)
- Reep6 (receptor accessory protein 6)
- Rtel1 (regulator of telomere elongation helicase 1)
- Sec14l2 (SEC14-like lipid binding 2)
- Sez6 (seizure related 6 homolog)
- Sh2d4a (SH2 domain containing 4A)
- Sh3bgrl2 (SH3 domain binding glutamate-rich protein like 2)
- Siglecf (sialic acid binding Ig-like lectin F)
- Slc13a4 (solute carrier family 13 member 4)
- Slc20a1 (solute carrier family 20 member 1)
- Slc22a23 (solute carrier family 22, member 23)
- Slc25a48 (solute carrier family 25, member 48)
- Slc29a1 (solute carrier family 29 member 1)
- Slc35d2 (solute carrier family 35 member D2)
- Slc41a2 (solute carrier family 41 member 2)
- Slc43a1 (solute carrier family 43 member 1)
- Spink1 (serine peptidase inhibitor, Kazal type 1)
- Tgfb3 (transforming growth factor, beta 3)
- Thoc5 (THO complex subunit 5)
- Trim5 (tripartite motif-containing 5)
- Unc45b (unc-45 myosin chaperone B)
- Usf1 (upstream transcription factor 1)
- Wnk1 (WNK lysine deficient protein kinase 1)
- Zfyve21 (zinc finger FYVE-type containing 21)
